Gene list: CPC007 VCAP 6H-BRD-A98248982-10.0
Species: Homo sapiens
Database: Enrichr library LINCS L1000 Chem Pert
Set type: genes differentially expressed after treatment with a drug or compound
Resource: https://clue.io/

Up-regulated or higher (9):
- BNIP3 (BCL2 interacting protein 3)
- DLEC1 (DLEC1 cilia and flagella associated protein)
- HSPG2 (heparan sulfate proteoglycan 2)
- IDS (iduronate 2-sulfatase)
- IL12A (interleukin 12A)
- MARS1 (methionyl-tRNA synthetase 1)
- MVB12B (multivesicular body subunit 12B)
- NRIP3 (nuclear receptor interacting protein 3)
- SERPINA6 (serpin family A member 6)

Down-regulated or lower (4):
- MIF (macrophage migration inhibitory factor)
- CCHCR1 (coiled-coil alpha-helical rod protein 1)
- IL16 (interleukin 16)
- ACTB (actin beta)
